Organism: Homo sapiens
Source: Harmonizome dataset NIBR DRUG-seq U2OS MoA Box Gene Expression Profiles
Set type: drug perturbation
Association: gene-drug perturbation associations by differential expression of gene following drug perturbation
Measurement: gene expression by RNA-seq

Increased expression (6):
- ANGPTL4 (angiopoietin like 4)
- FKBP1A (FKBP prolyl isomerase 1A)
- PPDPF (pancreatic progenitor cell differentiation and proliferation factor)
- RPL31 (ribosomal protein L31)
- MIPEP (mitochondrial intermediate peptidase)
- SERP1 (stress associated endoplasmic reticulum protein 1)

Set: AE-91-BF25_10uM
Dose=10uM, Imetit, HRH3 agonist targeting HRH3 (Novartis, 3692)
Link: https://pubchem.ncbi.nlm.nih.gov/compound/3692
